BRD-A21584801_brivanib_MCF10A_24_h_10_um
Homo sapiens, Harmonizome dataset LINCS L1000 CMAP Signatures of Differentially Expressed Genes for Small Molecules

Set type: small molecule perturbation
Association: gene-small molecule associations by differential expression of gene following small molecule perturbation
Measurement: gene expression by L1000 assay

Increased expression (102):
CRYAB, DUSP1, HSPB8, CAPG, MSMB, SEL1L3, S100A4, RHOB, IFI16, SFN, TNFSF10, ADRB2, TNS1, KIF2C, GRAMD2B, FHL1, ISG15, RAP1GAP2, GAS6, IFIT3, CELF2, GDF15, THBS2, MAPK13, IFI6,
TRIM22, SULF1, EFEMP1, TMEM45A, ENO2, AHNAK2, IFI44, FOXN3, KRT7, GADD45A, SERPINE1, FILIP1L, KCNMA1, KCNJ16, LXN, NCF2, ADGRG1, BASP1, TNFRSF10B, TXNIP, CSTA, GJA1, DKK3, IRF7, CXADR,
MX1, JCHAIN, ADA2, IGFBP6, KCNJ15, TP53I3, CDKN1A, MINDY1, IFI44L, MET, IFIT1, DUSP14, RPS27L, PRUNE2, ACAT2, RGS2, IFI27, KRT19, DEGS1, TACSTD2, FBN1, DDB2, BTG2, 1060P11.3, FDXR,
CLCA2, LAMA3, IRF9, HTATIP2, BAX, TPM1, MYL9, LDOC1, TUFT1, SPOCK1, ABHD14A, CBR3, CD9, MX2, TAGLN, DNAJB2, OAS1, SPARC, IGFBP7, IFITM1, HOPX, MFAP5, STAT1, COLEC12, FABP4,
P4HTM, ARHGAP29

Decreased expression (45):
- AKAP1 (A-kinase anchoring protein 1)
- C8orf33 (chromosome 8 open reading frame 33)
- CCNB1IP1 (cyclin B1 interacting protein 1)
- CCT2 (chaperonin containing TCP1 subunit 2)
- CDC25A (cell division cycle 25A)
- CXCL3 (C-X-C motif chemokine ligand 3)
- DCP2 (decapping mRNA 2)
- DDIT4 (DNA damage inducible transcript 4)
- DLK1 (delta like non-canonical Notch ligand 1)
- FBL (fibrillarin rRNA 2'-O-methyltransferase)
- GINS2 (GINS complex subunit 2)
- GPM6B (glycoprotein M6B)
- H4C3 (H4 clustered histone 3)
- HMGA2 (high mobility group AT-hook 2)
- HOXA5 (homeobox A5)
- HP (haptoglobin)
- HSPD1 (heat shock protein family D (Hsp60) member 1)
- IPO5 (importin 5)
- IQGAP2 (IQ motif containing GTPase activating protein 2)
- LAPTM4B (lysosomal protein transmembrane 4 beta)
- LBR (lamin B receptor)
- LEF1 (lymphoid enhancer binding factor 1)
- LRPPRC (leucine rich pentatricopeptide repeat containing)
- LSM7 (LSM7 homolog, U6 small nuclear RNA and mRNA degradation associated)
- MAD2L1 (mitotic arrest deficient 2 like 1)
- MCM4 (minichromosome maintenance complex component 4)
- MPPED2 (metallophosphoesterase domain containing 2)
- MSH6 (mutS homolog 6)
- MTHFD2 (methylenetetrahydrofolate dehydrogenase (NADP+ dependent) 2, methenyltetrahydrofolate cyclohydrolase)
- NAT10 (N-acetyltransferase 10)
- NPY1R (neuropeptide Y receptor Y1)
- ODC1 (ornithine decarboxylase 1)
- PAICS (phosphoribosylaminoimidazole carboxylase and phosphoribosylaminoimidazolesuccinocarboxamide synthase)
- PLPBP (pyridoxal phosphate binding protein)
- PPAT (phosphoribosyl pyrophosphate amidotransferase)
- PRAME (PRAME nuclear receptor transcriptional regulator)
- RPA3 (replication protein A3)
- SERPINA5 (serpin family A member 5)
- SLC25A32 (solute carrier family 25 member 32)
- SMC4 (structural maintenance of chromosomes 4)
- SPRY1 (sprouty RTK signaling antagonist 1)
- SPRY2 (sprouty RTK signaling antagonist 2)
- TFB2M (transcription factor B2, mitochondrial)
- TIPIN (TIMELESS interacting protein)
- TRIB2 (tribbles pseudokinase 2)
